Gene set: CRCGN012_HEPG2_24H:C04
Species: Homo sapiens
Database: Harmonizome dataset Carcinogenome Chemical Perturbation Carcinogenicity Signatures
Description: eugenol 4.97 um perturbation at 24 h in HEPG2 (Carcinogenome)
Set type: small molecule perturbation
Association: gene-small molecule perturbation associations by differential expression of gene following small molecule perturbation
Measurement: gene expression by L1000 assay

Increased expression (13):
- UBQLN2 (ubiquilin 2)
- CSK (C-terminal Src kinase)
- HERC6 (HECT and RLD domain containing E3 ubiquitin protein ligase family member 6)
- CDK6 (cyclin dependent kinase 6)
- DHX29 (DExH-box helicase 29)
- RPL39L (ribosomal protein L39 like)
- STXBP2 (syntaxin binding protein 2)
- ABHD6 (abhydrolase domain containing 6, acylglycerol lipase)
- POLE2 (DNA polymerase epsilon 2, accessory subunit)
- AXIN1 (axin 1)
- GARRE1 (granule associated Rac and RHOG effector 1)
- ECD (ecdysoneless cell cycle regulator)
- PCNA (proliferating cell nuclear antigen)

Decreased expression (12):
ST6GALNAC2, CDC20, MAP4K4, COG2, MRPS2, PDLIM1, PPP2R3C, FGFR4, NRIP1, RGS2, SLC35F2, GNAS
